Gene set: MEX3B
Species: Homo sapiens
Database: Harmonizome dataset CM4AI KOLF21J CRISPRi Gene Perturbation Atlas
Description: mex-3 RNA binding family member B. This gene encodes an RNA-binding phosphoprotein that is part of the MEX3 (muscle excess 3) family of translational regulators. The encoded protein contains N-terminal nuclear export and nuclear localization signals and is exported from the cytoplasm to the nucleus. The protein binds to RNA via two KH domains and also colocalizes with MEX3A, Dcp1A decapping factor and Argonaute proteins within P (processing) bodies. [provided by RefSeq, Oct 2012] (NCBI Entrez Gene Database, 84206)
Set type: gene perturbation
Association: gene-gene perturbation associations by differential expression of gene A following perturbation of gene B
Measurement: gene expression by RNA-seq

Increased expression (245):
POMC, INCA1, MRTFA, GDPD3, SHBG, SZT2, PPM1B, PLEKHN1, FCGBP, FGF18, MRPL53, SNX31, HCRTR1, CATSPERG, WFDC9, ZNF624, MAD1L1, IRAK1BP1, ABLIM3, LY6G6C, DENND2D, CRYGB, CFI, CCDC194, H3-7,
TPPP2, MYL3, GRHL1, TMEM171, SHLD3, TSLIG1, SLC5A4, PRR22, MTDH, SERPINA11, NWD2, SLC10A5, FGF23, FPR1, SHC3, ZNF98, SCARA5, TAS2R5, OVGP1, NTRK1, HLF, LY86, RASL10A, CLEC12A, TRIM15,
CELA3A, DLAT, LBP, MYOM3, LONRF3, ALDH16A1, F7, GUCY2F, C1orf146, TDRD9, RSPO3, ASB16, KCNJ8, PCDHB6, TMEM240, ERLIN2, CHRNB3, CLEC19A, APLN, THRAP3, CDKN2D, TAS2R19, UBA7, LOC107986837, GBP6,
RAG2, MCHR1, CFAP206, CXCL13, SIM1, DUSP9, ANO6, TMEM190, GC, XKR3, SLC7A13, SQOR, CFAP65, EPCIP, LY6S-AS1, AGA-DT, SAMTOR, TMEM238L, UBE2L5, TENT5D, ERFE, RNF227, LORICRIN, LOC112694756, GATA1,
SLC22A1, IRF9, CCDC17, PCDHB13, PRB4, SLC35D3, CAPN14, RAB41, ZNF439, NKX3-1, TMEM59L, MICAL3, CYP2F1, CBLN3, SGK1, TXNRD3, LRRN4CL, GPR84, IL1R1, CDSN, GJD3, GJD4, C1QTNF7, PRRT4, MAK16,
PPIL6, KLF14, STAP1, EFCAB3, SLC6A13, ARG1, APOC2, GABRR2, TTC9B, C2CD4A, PCDHGA2, CRHR1, SHISA8, LMOD2, SIAH3, TDRD10, KLF1, KLF9, LYG2, RSPH10B2, PRSS3, CLRN1, CXCR2, CRTAC1, CTAGE4,
FAM222A, PTGIR, TIGD3, FAM163A, FAM135B, ZNF592, ANKDD1A, SLC25A31, ERVV-1, RASA4, GPRC6A, CASQ1, MGP, CEND1, SLC17A5, ZNF835, RIIAD1, PFN3, BCL2L15, SLC38A3, HK3, HERC2, MAOA, SLC17A8, ANKRD53,
SCUBE3, HTR1B, VAV1, DLX3, PRSS37, SLC22A31, CCDC170, STAP2, GPRC5D, MST1R, AGBL4, SLC51B, CD80, GCM2, PUM2, SMOX, VTCN1, FITM2, PIK3C2G, AHSG, NLRP1, DNAH2, LHX6, FAM228A, METTL21C,
TPR, TPH2, GRM2, RBP5, PLS1, SPINT4, IGF2BP1, FADS6, UCP3, PMP2, CST7, TNNI3K, IL17REL, GBA3, PLSCR2, EFHC1, MRLN, GP5, CDC20B, PLA2G4E, KPNA7, PYGM, CARD9, GDPD1, HACD2,
MRPL48, KIF3A, CLDN7, TUFT1, FADS2, TMSB10, ZNF837, NLRP2, FBXO10, TNFRSF25, ACBD5, CTBP2, FAXC, FYCO1, GK, LLGL2, SNX18, PBXIP1, NOX4, RTEL1

Decreased expression (135):
GADD45B TULP1 SPATC1 TMEM265 ZNF528 PFN1 SPTB GATAD2A CHPF2 CFAP90 RIOX2 KDM5B SPMIP6 HAUS8 LRRC37A PGAP1 PEX14 DCUN1D5 PLIN5 BAAT B3GALT2 FBXW9 PRSS27 DGKG PLA2G10
SPX RSPH1 RASSF3 AIFM3 PHYHIPL RFTN2 ADAMTS9 KIRREL2 LTC4S PYROXD2 OTOA CMKLR1 SCP2 ELOVL1 PANK4 H2AC25 MINAR1 UQCC4 TIMM21 RNF25 C1QTNF1 ARHGDIG ST8SIA3 COX7A1 MBD6
CCDC15 PARK7 ZSWIM4 FAM162B FAS C1QTNF12 NT5C1B OTUB1 CALHM2 PIH1D2 PSMD8 EFHC2 FBXO32 ZKSCAN8 PTGES3 EFCAB10 ELAC2 IRGM C2CD4C FERMT3 LRRC3 ARFRP1 CDH26 RHBDL1 GLO1
DNPEP SCARF1 ZNF497 AEBP1 ZNF540 TBCK ARRB1 SPEF2 SDHC CDAN1 SHISA3 POLM GOLGA8H NLRP14 DHRS1 AOC3 FXYD3 PSMA2 SLC25A18 PLK4 NANOS1 NEMP1 ASMTL DNAH3 SH2D2A
TWNK KLHL42 BCL2L10 IRF2BPL GPR78 LTB4R FMNL1 VPS11 ARSA MID2 MYLK3 VSTM5 PLK1 MPHOSPH9 RPL30 GSK3B WDR86 TAOK3 RPS27A CFAP96 ADAMTS7 ZNF773 PELI1 TRIM23 RPE
ZDHHC8 ITPRID2 CREB3 MMP11 SF3B5 PSMB4 HIVEP2 COXFA4 PDIA6 ZWINT
